Organism: Homo sapiens
Source: Enrichr library Sciplex Drug Perturbation Signatures 2025
Set type: genes differentially expressed after treatment with a drug or compound
Resource: https://jaspar.elixir.no/

Up-regulated or higher (499):
ABCC1, ABCC4, ABCD3, ABCG2, ABLIM1, ABTB2, ABTB3, ACER2, ACTN4, ADAM9, ADD1, ADIPOR2, AGR2, AHNAK2, AKR1C2, AKR1C3, ALDH1A1, ALDH3A1, ALG14, AMIGO2, ANKRD28, ANXA1, ANXA2, ANXA4, ARAP1,
AREG, ARHGAP18, ARHGAP24, ARL15, ARSD, ASAH1, ASCC3, ASTN2, ATAD1, ATF7IP2, ATG13, ATG7, ATOSA, ATP2A2, ATP2B1, ATP5MC2, ATP6V1A, ATP6V1E1, ATXN10, AUTS2, BABAM2, BASP1, BAZ2B, BCAS3, BCL2L1,
BICD1, BLVRA, BLVRB, BRD10, CA12, CACNB4, CACUL1, CADPS2, CALM2, CALR, CAMK2D, CAMSAP2, CASK, CASP8, CCND1, CCND3, CCNG1, CD70, CDC42BPB, CDIN1, CDK13, CDK17, CDKL5, CDPF1, CDYL,
CEMIP2, CEP104, CEP89, CHD6, CHORDC1, CKAP2, CLIP1, CLPTM1, CLSTN1, CLU, CNDP2, CNOT4, COL4A4, COL4A5, COL4A6, COL5A2, COX15, COX6C, COX8A, CPEB2, CPEB4, CSGALNACT1, CSNK1A1, CSNK2A2, CST3,
CUEDC1, CYFIP2, CYP24A1, CYP4F11, DDB2, DENND1A, DENND5B, DERL2, DNAAF9, DNAJC10, DOCK6, DSPP, DST, DYM, DYNC1LI2, EBF1, EDEM2, EEF1A1, EFNA5, EGLN1, ELF3, EMC10, EP300, EPB41, EPB41L4A,
EPHX1, ERBIN, ERC2, ERGIC3, ERN1, ETNK1, EXOC4, FADS2, FAM114A1, FAT1, FBXL2, FBXO22, FDXR, FGD4, FGD6, FGGY, FILIP1, FMN1, FN1, FNBP1, FNDC3B, FOXK1, FTL, GALNT10, GALNT2,
GCC2, GCLM, GCNT2, GIPC1, GKAP1, GLIS3, GLYR1, GNAI1, GNAQ, GNPTAB, GOLGB1, GOLPH3, GPBP1L1, GPC6, GPR135, GPRC5A, GSK3B, GSTP1, GTF3C1, H3-3B, HAVCR1, HDHD3, HECW1, HHAT, HIBADH,
HMGCS1, HNRNPLL, HOMER2, HSCB, HSD17B12, HSD17B14, HSP90B1, HSPBP1, IFT52, IFT81, IGBP1, IGF1R, IGFBP4, IGFBP7, IGSF1, IGSF11, IKBIP, IQCK, IQSEC2, ITGA3, ITGB1, ITGB5, ITPKC, ITPR2, KANSL1,
KCTD1, KIAA0319, KIF13A, KIF9, KMT2C, KPNA6, KRT18, KRT19, KRT8, KRT81, KSR1, KTN1, KYNU, LAMB1, LARP4, LGALS3BP, LGSN, LITAF, LMNA, LPIN1, LRP10, LRRC23, LRRK2, LYRM7, MACF1,
MAGT1, MAML2, MAML3, MAP1B, MAP3K11, MAP3K8, MAP7, MARCKS, MARK3, MARVELD2, MAST4, MBD5, MCFD2, MDFIC, MDM2, MEGF9, MFF, MFGE8, MFSD6, MGAT5, MIA2, MICU1, MIDN, MLLT3, MLPH,
MON2, MPP2, MRPS27, MRRF, MRTFA, MSI2, MTMR4, MUC13, MYCBP2, MYH14, MYO10, MYO1B, MYOF, N4BP2, NAMPT, NANS, NBPF12, NCEH1, NCOA3, NEBL, NEDD4L, NEDD8, NFAT5, NFIA, NLGN4Y,
NMT1, NPEPPS, NPRL3, NPTN, NR3C1, NRIP1, NSD1, NTN4, NTS, NUCB2, OSBPL9, P4HA3, PALLD, PAPPA, PARD3B, PCCA, PCDH9, PCDHB16, PCED1B, PDCD4, PDE10A, PDE3A, PDE4B, PDE4D, PDE8B,
PDGFD, PDS5A, PDXK, PDZD8, PFKFB3, PFN1, PHB1, PHF14, PHF21A, PIBF1, PIGL, PLCD3, PLCL2, PLK2, POLH, PPFIBP1, PPM1H, PPME1, PPP2R2A, PPP3CA, PRAG1, PRDX4, PRKAG1, PRKRIP1, PRKX,
PRSS23, PSME4, PTBP3, PTGR1, PTMS, PTPN11, PTPRJ, PTPRK, R3HCC1L, R3HDM2, RAB10, RAB14, RAB1A, RAB40C, RAD52, RBFOX3, RBM47, RBMS1, RBPMS, RDH10, RDH11, REEP5, RETSAT, REV3L, RFX3,
RFX7, RGS20, RHOQ, RILPL2, RIN2, RINL, RNF115, RNF213, RPAP2, RPAP3, RPL10A, RPL15, RPL21, RPL23A, RPL28, RPL37A, RPL38, RPL4, RPL6, RPLP2, RPS14, RPS18, RPS19, RPS27L, RPS29,
RPS6, RPS9, S100A4, SCD, SDC1, SEC14L4, SEC61A1, SEPTIN9, SERF2, SFTPA2, SH3PXD2A, SHKBP1, SIL1, SIPA1L3, SKAP2, SKP1, SLC20A2, SLC23A1, SLC33A1, SLC35D2, SLC38A6, SLC49A4, SLC7A11, SLC9A7, SLC9A8,
SLFN5, SMAD3, SMYD3, SOX12, SPATA18, SPTBN1, SPTLC1, SREBF2, SRGAP1, SRPK2, STARD3, STAT3, STAU2, STRN3, SUCO, SULF2, SYBU, SYNE1, SYT1, TAC4, TAOK1, TBC1D5, TCF7L2, TCP11L1, TDG,
TFCP2, TFDP2, THSD4, TIGAR, TKT, TLN1, TM4SF1, TM4SF4, TM7SF3, TMBIM4, TMCC1, TMED9, TMEM117, TMEM164, TNFAIP8, TNFRSF10B, TNFRSF10D, TNRC18, TNS3, TOM1L2, TOR1AIP1, TP53BP1, TP53I3, TP63, TPCN1,
TRAM1, TRIML2, TRIO, TRIP11, TRNP1, TSC22D2, TUFM, TXNL4A, TXNRD1, UBAP1, UBASH3B, UBE2D3, UBE2G1, UBE2H, UBL4A, UBN2, UBR5, UFC1, ULK2, UQCC1, USP49, USP53, USP7, UTY, VCP,
VPS45, VRK3, WASHC4, WDFY1, WDR11, WDR26, WDR70, WWP1, WWP2, YLPM1, ZBTB20, ZBTB38, ZDHHC5, ZDHHC9, ZKSCAN1, ZMAT3, ZMYND8, ZNF148, ZNF24, ZNF518A, ZNF638, ZNRF1, ZNRF2, ZSWIM6

Down-regulated or lower (499):
AAK1, AARS1, ABCC3, ACACA, ACSL3, ACTG1, AFAP1, AFF1, AGAP1, AGO2, AK1, AKR1B10, AKT3, ANAPC5, ANKRD11, ANKRD17, ANKRD44, AOPEP, AP2B1, APP, AQR, ARHGAP11B, ARHGAP12, ARHGAP21, ARHGAP26,
ARHGAP32, ARHGAP35, ARHGAP5, ARHGEF12, ARHGEF28, ARID1B, ARL4C, ASAP2, ASH1L, ASPH, ASPM, ATAD2, ATAD5, ATL2, ATRX, ATXN2, AVPI1, BAIAP2L1, BAZ1B, BCLAF1, BPTF, BRAF, BRCA1, BRIP1, BTAF1,
CAAP1, CACNA1D, CADM2, CBFB, CCAR1, CCDC138, CCDC57, CCDC6, CCDC88A, CCNI, CCNY, CCT4, CD151, CD2AP, CD44, CDC123, CDC50A, CDC73, CDKAL1, CENPF, CENPK, CENPP, CHD1, CHD7, CHD9,
CHPT1, CKAP5, CLASP1, CLASRP, CLDN2, CLIP2, CMIP, CNOT10, CNTNAP3B, COG8, COP1, COPB1, CPLANE1, CPM, CSDE1, CSE1L, CSPP1, CTCF, CTNNA1, CTPS1, CUL1, CUL4A, CUX1, CYRIB, DAPK1,
DBF4B, DCBLD2, DCUN1D4, DDX46, DEK, DENND4A, DGKD, DHDDS, DIAPH3, DLG1, DLGAP3, DNA2, DNAH14, DNAJC1, DNAJC5, DNMT1, DOCK10, DTL, ECPAS, EEF1D, EEF2, EFTUD2, EHBP1, EIF3A, EIF5B,
ELF2, ELL2, EMP2, ENO1, EP400, EPN2, EXOC6B, EZH2, EZR, FAF1, FAF2, FAM13B, FAM168B, FANCA, FANCC, FANCI, FBXO42, FCGBP, FGA, FMNL2, FOXK2, FOXP1, FRMD3, GABRB3, GATAD2A,
GBE1, GCLC, GDI2, GEN1, GGNBP2, GINS1, GLG1, GMPS, GNB5, GNE, GNPDA1, GOLM1, GPATCH8, GPCPD1, GPX2, GRAMD1A, GRAMD1B, GSR, GTF3C2, GYS1, H4C3, HACD3, HDGF, HDLBP, HELLS,
HERC1, HIP1, HIPK2, HNRNPA2B1, HNRNPC, HNRNPU, HNRNPUL1, HSP90AA1, HSPA9, HSPB1, IARS1, IBTK, IDE, IGF2BP1, ILF3, INPP4B, INTS7, IPO7, IPO9, IQGAP1, IRS2, ITSN1, KANK1, KAT6A, KCMF1,
KDM2A, KIAA0232, KIF14, KIF18B, KIF1B, KIF23, KIF2A, KIF2C, KIFC3, KMT5B, KNTC1, KPNA4, KPNB1, LARGE1, LDHA, LDHB, LIMCH1, LIMS1, LIN52, LLGL2, LMAN1, LMBR1, LNX1, LPGAT1, LPP,
LRIF1, LRP5, LRP8, LUC7L3, MAP3K20, MAP4, MAPK6, MARCHF7, MAVS, MCM10, MCM8, MELK, METAP2, METTL16, MGST3, MKI67, MKLN1, MMS22L, MORF4L1, MPHOSPH9, MPP3, MPRIP, MRPL13, MSH2, MTA3,
MTFMT, MTHFD1L, MTUS1, MUC5AC, MUC5B, MUSK, MYADM, MYH10, MYO19, MYO1E, NAA25, NAP1L1, NAP1L4, NBEAL1, NCAPD2, NCOR2, NDUFS1, NEDD1, NEIL3, NF1, NFATC2IP, NIPSNAP2, NLK, NLN, NOP58,
NOSTRIN, NQO1, NR1D2, NR6A1, NRCAM, NSD2, NT5C2, NUCKS1, NUP107, NUP153, NUP160, NUP98, NUSAP1, OLA1, OSBPL10, P4HB, PABPC1, PACSIN2, PAN3, PANK2, PARK7, PARP4, PATJ, PBX1, PBX3,
PCM1, PCNX2, PDE8A, PDIA6, PEAK1, PHGDH, PIAS1, PKM, PKN1, PKP4, PLAUR, PLEC, PLEKHA7, PMEPA1, POGZ, POLA1, POLK, POLR1A, POLR1B, PON2, POTEF, POU2F1, PPIA, PPIG, PPM1G,
PPP1R13B, PPP1R21, PPP2R3C, PPP2R5E, PPP3CC, PPP6R3, PPRC1, PRC1, PRKAA1, PRKCA, PRKCSH, PRKDC, PROC, PRPF3, PRPF8, PSD3, PSMA5, PTAR1, PTCD3, PTK2, PTPN3, PUM3, QRICH1, R3HDM1, RABGAP1L,
RAD18, RAD51B, RAI1, RANBP17, RAPH1, RARS1, RASAL2, RBFOX2, RBL1, RBM25, RBM39, RFWD3, RHOBTB1, RNF149, RNF19A, RORA, RPH3AL, RPL30, RPN2, RPRD2, RPS5, RRBP1, RRM1, RRM2, RSL1D1,
RSPO3, RTN3, RTN4, S100PBP, SAMD4B, SCAPER, SCMH1, SEC11A, SEC63, SEMA3C, SEPTIN11, SEPTIN7, SERINC5, SET, SETX, SF3B1, SGMS1, SHANK2, SLA2, SLC25A21, SLC25A43, SLC2A13, SLC35F5, SLC7A1, SLC7A5,
SLCO3A1, SLTM, SMAD5, SMARCC1, SMCHD1, SMG7, SMIM44, SMOX, SMURF2, SND1, SPATS2, SPC25, SPICE1, SPIDR, SQSTM1, SRSF10, SRSF4, STIL, STIM1, SUGP2, SYNJ2, TACC2, TAF15, TAF1B, TANC2,
TBC1D22A, TBL1X, TESC, TFPI, THSD7A, TJP1, TMEM156, TMEM245, TMEM41B, TMTC2, TOP2A, TOP3A, TOP6BL, TOPBP1, TP53, TPD52, TPX2, TRA2A, TRAF3, TRAP1, TRPC1, TSPAN14, TTC17, TTC19, TTC28,
TTLL10, TUBB, TUBD1, TUBGCP5, U2SURP, UBE2E1, UBE2K, UBE2O, UBE3C, UBTF, UNC13B, URI1, USO1, USP32, USP34, USP47, USP9X, UTP6, VCAN, VKORC1L1, VPS13A, VPS54, VRK1, WAPL, WDHD1,
WDR20, WDR62, WWC1, WWOX, XBP1, XIAP, XPOT, XRCC5, XRCC6, YIPF4, YTHDC2, YWHAE, YWHAQ, YWHAZ, YY1, ZC3H14, ZCCHC7, ZFAND3, ZMAT4, ZNF331, ZNF367, ZNF566, ZNF609, ZZZ3

Gene list: A549 GSK1070916 10NM 24H
